Celecoxib-400 mg/kg in Corn Oil-Rat-Liver-3d
Rattus norvegicus, Enrichr library DrugMatrix

Set type: genes differentially expressed in rat or human cells and tissues after a compound
Resource: https://ntp.niehs.nih.gov/drugmatrix/

Up-regulated or higher (262):
Katnbl1, Sdf2l1, Adam10, Nt5e, Nipsnap1, Creg1, Gda, Tpcn1, Ddc, Map2k5, SULT1C1, Sult1a1, Csrp1, Cycs, Tmem176a, Abcf2, Immt, Agxt2, Hspa5, Sec31a, Mrpl16, Nfe2l2, Popdc2, Inhbe, Ubqln1,
Olr59, Thnsl2, Selenop, Cyp2c22, Gamt, Gnpnat1, Serp1, Pigr, Pef1, Tfrc, Ctsd, Cbs, Gldc, Pnrc1, Pgam1, Mrps5, Enpp3, Mst1, Apoc1, Tmed2, Helz2, Gdi2, Abcb6, Adi1, Gsta2,
Mcee, Dars1, Coa5, Egfr, Slc16a1, Lrp1, Cltc, Samm50, Echs1, Selenbp1, Isca2, Atp5mc3, Comt, Cyp3a23-3a1, Apoa2, Cd14, Akr1d1, Pecr, Cldn3, Vtn, Ugdh, Larp4b, Tubb4b, Prkra, Mal2,
Cyp2c11, Cd302, Pgrmc1, Cmpk1, Tln2, Hrg, Lman1, Hadhb, Htra1, Pgk1, Uso1, Spcs3, LOC685548, Pcsk7, Mpdu1, Ppp4r3a, Adss2, As3mt, Prpsap2, Dhrs3, HSD3B, Cyp2a2, Acsl1, Pck1, Sult1e1,
Selenof, Cyp3a18, Baat, Slc10a1, Cxxc5, Tor1a, Dhtkd1, Ahcy, Adra2b, Slc39a8, Jpt2, Kynu, Akap4, Hsd3b7, Hsd17b6, Hao2, Rpl6, Pah, Copa, Klkb1, Sec22b, Nsmaf, Tsc22d1, LOC302085, Vps51,
Enpp2, Srsf5, Gars1, Banf1, Prdx1, Rnf10, Aldh6a1, G6pc1, Ang, Ak3, Fth1, Rnpc3, Slc40a1, C13h1orf115, Psma1, Acsl4, Csad, Tmt1a, Hsd17b12, Glod5, Slc37a4, Cideb, Serpina3m, Psmd2, Nlgn2,
Slc22a18, F5, Gucy1b2, Alb, Crb3, Dio1, Clu, Zfp36l1, Cyb5a, Kcna2, Stac3, Selenoi, Rfx7, Cdip1, Gpm6a, Slc19a2, Perp, Otc, P4hb, Hp, Crot, Arf5, Slc2a2, UGT1A6, Pdia3,
Pdia4, Mgst1, Sec11a, Ube2b, Gstm1, Ccdc80, Sft2d2, Cpb2, Cdc42, Bkgd, C4bpa, Fmo1, Gstp1, Ppp2r5e, Icam1, Ephx1, Oxa1l, Copz1, Abi1, Nipsnap3a, Tmbim6, Nedd4, Gstt3, Nrep, Uqcrc2,
Nnt, Golga7, Ddx6, Cpt1a, Tm4sf4, Maob, Akr7a3, Cpeb4, Rps3a, Tat, Cela1, Rdh16, Cops9, Ppp2r1b, Inmt, Ugt2b15, Tmem205, Rps17, Dpyd, Mrps7, Pfkfb1, Scp2, Snx3, Acadm, Dnajc3,
Pcca, Ssr2, Cth, Gsap, Eif5, Cyp1a2, Tram1, Fabp7, Shfl, Pnp, Hmga2, Pcbp1, Adora3, Pabir1, Slc27a2, Plg, Cdh17, Mtarc2, Mpc1, Ctsc, Gc, Insig2, Ndufb11, Ubl3, Proc,
Smim14, Stmp1, Ces1c, Ccdc47, Dennd5a, Gclc, Txnip, Serpina3n, Unc5a, Ndufb10, Khk, Abhd14b

Down-regulated or lower (338):
Cope, Fcgrt, Vkorc1, Ier2, Rbbp7, Etfb, Dnpep, Sub1, Prodh2, C1qc, Mrpl27, Ctsf, Rab29, Eef1b2, Fam89b, Amfr, Acss2, Il33, Gk, Laptm4b, Hadh, Rbm8a, Cyp7a1, Macrod1, Ube2l6,
Fbp1, Hexa, Naxd, Pon1, Fahd2a, Ccdc126, Rps5, Plin3, Pgrmc2, Pacc1, Cops4, Msmo1, Pmvk, C9, Rpl32, Decr1, Hmgcs1, Pmpca, Rpl10, Mvd, Nme1, Atp5f1a, Gdf15, Mrps16, Mat1a,
Usp14, Serpina3c, Akap17a, Slc25a25, C1qb, Rpl23, Slc35b3, Ddx27, Tyrobp, Acaa2, Serpina11, Mrpl41, Usp3, Pgcka1, Eif3h, Rps8, Son, Mrps24, C4bpb, Apoa5, Avpr1a, Ctsl, Nop53, Id2, Hal,
L3hypdh, Snrnp25, Asgr1, Srrm2, Stard10, Apcs, Gne, Apoe, Hspa8, Rdh11, Anapc11, Atp5f1c, Ca3, Psme2, Vegfa, Mpnd, Inpp5b, Spp2, Atp6v1c1, Pemt, Wbp2, RT1-Da, Nae1, Mfsd2a, Hpn,
Psmg1, Guk1, Shmt2, Ifrd1, Fmo5, Hsd17b2, Pfdn5, Rack1, Rbis, Orm1, Psma6, Ndufb7, Ndufs7, Vrk3, Itih4, Gnmt, Hmg20b, Uqcrh, Kmo, Mvk, Napa, RGD1565157, Prph, Ebpl, Prlr,
Polg2, Osbpl9, Iah1, Ndufv2, Hmgb1, Tnfrsf9, Cyp51, Pts, Sod1, Ndufa5, Tars1, Rnase4, Ndufaf8, Adh1c, Sarnp, Ndufb5, Nupr1, Tmem256, Psma5, Psmc2, Ppp1ca, Rpl39, Gsta3, Smad5, Alad,
Acaa1b, Cpa1, Ccz1, Nme2, Luc7l2, Bag3, Lmbrd1, Ibsp, Grhpr, Ube2g2, Timm10, Fasn, Sparc, Psmb3, C5l1, Tbca, Psmc1, Rpl10a, Cd63, Chchd3, Cp, Rbp1, Rps6, Nme3, Slc22a7,
Cdc50a, Cd36, Asgr2, Nit1, Lcat, Itih3, Adtrp, Selenow, Ehhadh, Txn1, Timm8a1, Cox7b, Psme1, Arhgef3, Jtb, Plaat3, Eef2, Grpel1, Glmp, Gadd45gip1, Tacr1, Tmem14c, Slc25a20, Mrps12, Tmem135,
Use1, Ltap1, Churc1, Akr1c14, Pxmp2, Sdc2, Rab17, Nudt4, Lipc, Gck, Vdac3, Alcam, Pdcd2, Fads2, Hspe1, Calm2, Rnaset2, Atg101, Snrpel1, Acly, Fetub, Atp5pb, Cmtr1, Notch2, Acads,
Mtx2, Swi5, Clta, Dgat2, Rpl35a, Slco2b1, Mlycd, Retsat, C3, Pklr, CES5, Mrps35, F10, Ndufb8, Itpa, Canx, Ndufa3, Sdf4, Fam98a, Upb1, Tmem11, Pdcd6ip, Ankrd13c, Camk1, Serpina7,
Fbxw5, Akr1a1, Lhpp, Rps19, Selenoh, Urah, Glod4, Stap2, Rps10, Plpp3, Btf3, Sar1b, Ran, Fcna, Urod, Azgp1, Acadl, Apoa1, Rps11, LOC120101643, Phb2, Atp5po, Psmb7, Pyroxd2, Carhsp1,
Rps7-ps20, Acy1, Rpsa, Atp6v0b, Psmb10, Sert1, Npc2, Tpt1, Cavin3, Serping1, Cfap20, Ftcd, Pccb, Aspg, Cyp2c6, RGD1561181, Mgmt, Ddhd1, Arg1, Psmb4, Sephs2, Dpys, Eif3g, Zfand6, Naxe,
Fabp1, Srd5a1, Atp5mf, Mrpl28, Osgin1, Btg2, Abhd2, Sult2a1, Serpina10, Rps15, Nsdhl, Wbp1l, Eci3, Aif1, Atp6v1f, Srsf11, Haao, Cox5a, Bola1, Pgap6, Hmgn1, Pttg1ip, Atf3, Commd9, Rnf130,
Cyp2e1, Ninj1, Igfbp2, Glul, RGD1564906, Emc3, Yars1, Cd74, Hacd2, Rps20, Rpl12, Mrpl9, S100a16
